Lidocaine (hydrochloride)_C32
Homo sapiens, Harmonizome dataset Tahoe Therapeutics Tahoe 100M Perturbation Atlas

Lidocaine (hydrochloride) perturbation in C32 cell line (Tahoe Therapeutics)

Set type: drug perturbation
Association: gene-drug perturbation associations by differential expression of gene following drug perturbation
Measurement: gene expression by RNA-seq

Increased expression (100):
- LOC112694756 (uncharaterized LOC112694756)
- HSP90AB1 (heat shock protein 90 alpha family class B member 1)
- HIVEP3 (HIVEP zinc finger 3)
- VGF (VGF nerve growth factor inducible)
- DST (dystonin)
- PPFIA4 (PPFI scaffold protein A4)
- MDGA2 (MAM domain containing glycosylphosphatidylinositol anchor 2)
- MACROD2 (mono-ADP ribosylhydrolase 2)
- EXOC4 (exocyst complex component 4)
- RNF213 (ring finger protein 213)
- PPFIBP1 (PPFIB scaffold protein 1)
- ATP2B4 (ATPase plasma membrane Ca2+ transporting 4)
- NAV1 (neuron navigator 1)
- PLEC (plectin)
- MYH9 (myosin heavy chain 9)
- GBE1 (1,4-alpha-glucan branching enzyme 1)
- EEF2 (eukaryotic translation elongation factor 2)
- SAMD4A (sterile alpha motif domain containing 4A)
- TANC1 (tetratricopeptide repeat, ankyrin repeat and coiled-coil containing 1)
- DYNC1H1 (dynein cytoplasmic 1 heavy chain 1)
- CABIN1 (calcineurin binding protein 1)
- ITPR2 (inositol 1,4,5-trisphosphate receptor type 2)
- FLNA (filamin A)
- AHNAK (AHNAK nucleoprotein)
- PFKFB4 (6-phosphofructo-2-kinase/fructose-2,6-biphosphatase 4)
- SETBP1 (SET binding protein 1)
- TSC22D1 (TSC22 domain family member 1)
- RPL3 (ribosomal protein L3)
- ACTN1 (actinin alpha 1)
- LMNA (lamin A/C)
- IGF1R (insulin like growth factor 1 receptor)
- PACSIN2 (protein kinase C and casein kinase substrate in neurons 2)
- RNASE12 (ribonuclease A family member 12 (inactive))
- MMP14 (matrix metallopeptidase 14)
- POLR2A (RNA polymerase II subunit A)
- PKM (pyruvate kinase M1/2)
- KIRREL1 (kirre like nephrin family adhesion molecule 1)
- MACF1 (microtubule actin crosslinking factor 1)
- TNIK (TRAF2 and NCK interacting kinase)
- EIF4H (eukaryotic translation initiation factor 4H)
- IMMP2L (inner mitochondrial membrane peptidase subunit 2)
- FLNB (filamin B)
- APLP2 (amyloid beta precursor like protein 2)
- SPTBN1 (spectrin beta, non-erythrocytic 1)
- ACTN4 (actinin alpha 4)
- YWHAG (tyrosine 3-monooxygenase/tryptophan 5-monooxygenase activation protein gamma)
- MT2A (metallothionein 2A)
- PDIA4 (protein disulfide isomerase family A member 4)
- ATP11A (ATPase phospholipid transporting 11A)
- ITGA3 (integrin subunit alpha 3)
- SND1 (staphylococcal nuclease and tudor domain containing 1)
- ESYT2 (extended synaptotagmin 2)
- UBASH3B (ubiquitin associated and SH3 domain containing B)
- MGAT5 (alpha-1,6-mannosylglycoprotein 6-beta-N-acetylglucosaminyltransferase)
- NRP2 (neuropilin 2)
- SEPTIN9 (septin 9)
- SLC2A3 (solute carrier family 2 member 3)
- BRD2 (bromodomain containing 2)
- CD44 (CD44 molecule (IN blood group))
- ACSL3 (acyl-CoA synthetase long chain family member 3)
- APP (amyloid beta precursor protein)
- CHSY1 (chondroitin sulfate synthase 1)
- UTRN (utrophin)
- NUCKS1 (nuclear casein kinase and cyclin dependent kinase substrate 1)
- GAS7 (growth arrest specific 7)
- PRKDC (protein kinase, DNA-activated, catalytic subunit)
- IGF2BP2 (insulin like growth factor 2 mRNA binding protein 2)
- LRMDA (leucine rich melanocyte differentiation associated)
- ARRDC3 (arrestin domain containing 3)
- LAMB1 (laminin subunit beta 1)
- NEDD4L (NEDD4 like E3 ubiquitin protein ligase)
- RBFOX2 (RNA binding fox-1 homolog 2)
- ATXN1 (ataxin 1)
- AFAP1 (actin filament associated protein 1)
- MSN (moesin)
- SMYD3 (SET and MYND domain containing 3)
- HNRNPA2B1 (heterogeneous nuclear ribonucleoprotein A2/B1)
- CSNK1A1 (casein kinase 1 alpha 1)
- SMAD3 (SMAD family member 3)
- GALNT2 (polypeptide N-acetylgalactosaminyltransferase 2)
- DDIT4 (DNA damage inducible transcript 4)
- LRBA (LPS responsive beige-like anchor protein)
- TMEM178B (transmembrane protein 178B)
- GSN (gelsolin)
- WWOX (WW domain containing oxidoreductase)
- PDE4D (phosphodiesterase 4D)
- GMDS (GDP-mannose 4,6-dehydratase)
- RHBDF2 (rhomboid 5 homolog 2)
- ABTB2 (ankyrin repeat and BTB domain containing 2)
- ZC3H11A (zinc finger CCCH-type containing 11A)
- TRIO (trio Rho guanine nucleotide exchange factor)
- EYA1 (EYA transcriptional coactivator and phosphatase 1)
- UHMK1 (U2AF homology motif kinase 1)
- MCL1 (MCL1 apoptosis regulator, BCL2 family member)
- MARCKS (myristoylated alanine rich protein kinase C substrate)
- FRMD4A (FERM domain containing 4A)
- NPAS2 (neuronal PAS domain protein 2)
- LEF1 (lymphoid enhancer binding factor 1)
- BRIP1 (BRCA1 interacting DNA helicase 1)
- FBXO7 (F-box protein 7)

Decreased expression (100):
- MAGI2 (membrane associated guanylate kinase, WW and PDZ domain containing 2)
- MDM2 (MDM2 proto-oncogene)
- FN1 (fibronectin 1)
- HSPA5 (heat shock protein family A (Hsp70) member 5)
- GAPDH (glyceraldehyde-3-phosphate dehydrogenase)
- GDF15 (growth differentiation factor 15)
- TMEM123 (transmembrane protein 123)
- TMSB10 (thymosin beta 10)
- PTTG1IP (PTTG1 interacting protein)
- SLC5A3 (solute carrier family 5 member 3)
- PTMA (prothymosin alpha)
- PRKRIP1 (PRKR interacting protein 1)
- PTPN12 (protein tyrosine phosphatase non-receptor type 12)
- IGFBP5 (insulin like growth factor binding protein 5)
- SLC25A36 (solute carrier family 25 member 36)
- ZNF292 (zinc finger protein 292)
- ITGB8 (integrin subunit beta 8)
- PHF21A (PHD finger protein 21A)
- CANX (calnexin)
- SEMA3A (semaphorin 3A)
- IGFBP3 (insulin like growth factor binding protein 3)
- KMT2E (lysine methyltransferase 2E (inactive))
- OXR1 (oxidation resistance 1)
- AKAP12 (A-kinase anchoring protein 12)
- RAB7A (RAB7A, member RAS oncogene family)
- CNOT2 (CCR4-NOT transcription complex subunit 2)
- SCFD2 (sec1 family domain containing 2)
- RPL35A (ribosomal protein L35a)
- CD74 (CD74 molecule)
- SBF2 (SET binding factor 2)
- CDC73 (cell division cycle 73)
- DCT (dopachrome tautomerase)
- S100A6 (S100 calcium binding protein A6)
- MARK3 (microtubule affinity regulating kinase 3)
- HELZ (helicase with zinc finger)
- PLIN2 (perilipin 2)
- GHR (growth hormone receptor)
- HBP1 (HMG-box transcription factor 1)
- S100A9 (S100 calcium binding protein A9)
- PTGS2 (prostaglandin-endoperoxide synthase 2)
- DCBLD2 (discoidin, CUB and LCCL domain containing 2)
- TNFRSF19 (TNF receptor superfamily member 19)
- SEMA5A (semaphorin 5A)
- TIMP3 (TIMP metallopeptidase inhibitor 3)
- TNRC6B (trinucleotide repeat containing adaptor 6B)
- RBPJ (recombination signal binding protein for immunoglobulin kappa J region)
- ENO1 (enolase 1)
- ANKRD12 (ankyrin repeat domain 12)
- GULP1 (GULP PTB domain containing engulfment adaptor 1)
- MRPS6 (mitochondrial ribosomal protein S6)
- PAN3 (poly(A) specific ribonuclease subunit PAN3)
- BRAF (B-Raf proto-oncogene, serine/threonine kinase)
- LMAN1 (lectin, mannose binding 1)
- PGK1 (phosphoglycerate kinase 1)
- RNF145 (ring finger protein 145)
- ZBTB20 (zinc finger and BTB domain containing 20)
- GNAQ (G protein subunit alpha q)
- SCD (stearoyl-CoA desaturase)
- PTPRM (protein tyrosine phosphatase receptor type M)
- ARPC2 (actin related protein 2/3 complex subunit 2)
- TRIM2 (tripartite motif containing 2)
- NPR2 (natriuretic peptide receptor 2)
- HLA-A (major histocompatibility complex, class I, A)
- KDM3A (lysine demethylase 3A)
- ATF4 (activating transcription factor 4)
- UBE3C (ubiquitin protein ligase E3C)
- PUM2 (pumilio RNA binding family member 2)
- ARHGAP6 (Rho GTPase activating protein 6)
- NCOA7 (nuclear receptor coactivator 7)
- PLA2G4A (phospholipase A2 group IVA)
- TAX1BP1 (Tax1 binding protein 1)
- NPEPPS (aminopeptidase puromycin sensitive)
- EPS8 (EGFR pathway substrate 8, signaling adaptor)
- BBX (BBX high mobility group box domain containing)
- TMEM158 (transmembrane protein 158)
- HSPB1 (heat shock protein family B (small) member 1)
- TGFBR1 (transforming growth factor beta receptor 1)
- ZEB1 (zinc finger E-box binding homeobox 1)
- INSYN2B (inhibitory synaptic factor family member 2B)
- PNLIPRP3 (pancreatic lipase related protein 3)
- MEF2A (myocyte enhancer factor 2A)
- PAFAH1B1 (platelet activating factor acetylhydrolase 1b regulatory subunit 1)
- FIP1L1 (factor interacting with PAPOLA and CPSF1)
- PTCHD4 (patched domain containing 4)
- GPC6 (glypican 6)
- HIF1A (hypoxia inducible factor 1 subunit alpha)
- COL19A1 (collagen type XIX alpha 1 chain)
- TNPO3 (transportin 3)
- NEK7 (NIMA related kinase 7)
- PCNP (PEST proteolytic signal containing nuclear protein)
- CERT1 (ceramide transporter 1)
- REV3L (REV3 like, DNA directed polymerase zeta catalytic subunit)
- GARS1 (glycyl-tRNA synthetase 1)
- RPLP1 (ribosomal protein lateral stalk subunit P1)
- PRAME (PRAME nuclear receptor transcriptional regulator)
- TNRC6C (trinucleotide repeat containing adaptor 6C)
- SSBP2 (single stranded DNA binding protein 2)
- PIAS1 (protein inhibitor of activated STAT 1)
- CENPF (centromere protein F)
- VDAC1 (voltage dependent anion channel 1)
